# BRD-K18059238_GAMMA-LINOLENIC ACID (18:3 n-6)_HCC515_24.0_h_10.0_um

Organism: Homo sapiens
Source: Harmonizome dataset LINCS L1000 CMAP Signatures of Differentially Expressed Genes for Small Molecules
Set type: small molecule perturbation
Association: gene-small molecule associations by differential expression of gene following small molecule perturbation
Measurement: gene expression by L1000 assay

Increased expression (42):
1060P11.3 MMP7 FGFR2 SPRED2 PRP4K PAWR BEX1 PON3 HHEX CX3CR1 CEACAM1 GASK1B PLA2G4A FGL2 HERPUD1 ABCF1 PEG10 WASHC4 GABRP WLS PLPP3 BPTF FN1 SCGB1D2 IL13RA1
MAFB UGDH CD24 ZNF395 TMEM158 SWAP70 FCGBP S100A8 TLR4 KCTD12 EMP1 H1-2 CHST15 CRELD2 PAPSS2 SERPINA1 TCF7L2

Decreased expression (32):
EIF5A AGR2 RPL37A TM9SF3 TPD52L1 EFNB2 RPL36 CSGALNACT1 ZBTB18 POPDC3 RPS26 IGFBP2 FKBP9 LAMC2 PTMA TUBB6 LSM5 ALDH1A3 GOLM1 DDX17 MAP1B NBL1 HOXC6 BUD23 WDTC1
CHL1 GSTP1 ATP6V0E1 NPY BST2 ATP5F1E UCP2
